Organism: Homo sapiens
Source: Enrichr library LINCS L1000 Chem Pert
Set type: genes differentially expressed after treatment with a drug or compound
Resource: https://clue.io/

Up-regulated or higher (33):
AZGP1, BHLHE40, CBR3, CCL20, CSNK1E, DDX21, DUSP4, EXOSC4, EYA1, FRZB, FZD7, GATA3, GNAS, GPM6B, KLF10, KRT14, MMP9, MT1E, NIBAN1, PHLDA1, POSTN, PTGS2, QPCT, RPS4Y1, S100P,
SATB1, SOSTDC1, STC1, TES, TFF1, UGCG, WDTC1, XYLT1

Down-regulated or lower (26):
- SLC7A11 (solute carrier family 7 member 11)
- CLGN (calmegin)
- S100A9 (S100 calcium binding protein A9)
- EFEMP1 (EGF-like fibulin extracellular matrix protein 1)
- PRSS2 (serine protease 2)
- PLAC8 (placenta associated 8)
- TNFSF10 (TNF superfamily member 10)
- CCL8 (C-C motif chemokine ligand 8)
- CFD (complement factor D)
- FCGR1BP (Fc gamma receptor Ib, pseudogene)
- F13A1 (coagulation factor XIII A chain)
- CD14 (CD14 molecule)
- ATF3 (activating transcription factor 3)
- JADE2 (jade family PHD finger 2)
- BST2 (bone marrow stromal cell antigen 2)
- CDC42 (cell division cycle 42)
- HOOK2 (hook microtubule tethering protein 2)
- H1-2 (H1.2 linker histone, cluster member)
- OPN3 (opsin 3)
- CD86 (CD86 molecule)
- MAPKAPK5 (MAPK activated protein kinase 5)
- VTCN1 (V-set domain containing T cell activation inhibitor 1)
- STAR (steroidogenic acute regulatory protein)
- WNT5A (Wnt family member 5A)
- ENPP2 (ectonucleotide pyrophosphatase/phosphodiesterase 2)
- S100A7 (S100 calcium binding protein A7)

Gene set: LJP006 SKBR3 3H-NVP-TAE684-0.37
